CPC009 VCAP 24H-BRD-A05565054-10.0
Homo sapiens, Enrichr library LINCS L1000 Chem Pert

Set type: genes differentially expressed after treatment with a drug or compound
Resource: https://clue.io/

Up-regulated or higher (104):
- CCL25 (C-C motif chemokine ligand 25)
- PWP1 (PWP1 homolog, endonuclein)
- JUN (Jun proto-oncogene, AP-1 transcription factor subunit)
- POLR3F (RNA polymerase III subunit F)
- CA5BP1 (carbonic anhydrase 5B pseudogene 1)
- ASRGL1 (asparaginase and isoaspartyl peptidase 1)
- DPYSL4 (dihydropyrimidinase like 4)
- C2CD5 (C2 calcium dependent domain containing 5)
- BRAP (BRCA1 associated protein)
- PTPRC (protein tyrosine phosphatase receptor type C)
- TP53BP1 (tumor protein p53 binding protein 1)
- ZNRF4 (zinc and ring finger 4)
- PRCP (prolylcarboxypeptidase)
- ZNHIT6 (zinc finger HIT-type containing 6)
- SQLE (squalene epoxidase)
- H2BC8 (H2B clustered histone 8)
- DTNA (dystrobrevin alpha)
- SLC22A1 (solute carrier family 22 member 1)
- PPARG (peroxisome proliferator activated receptor gamma)
- CBLL1 (Cbl proto-oncogene like 1)
- RFX1 (regulatory factor X1)
- GNL2 (G protein nucleolar 2)
- OGFRL1 (opioid growth factor receptor like 1)
- ZRSR2 (zinc finger CCCH-type, RNA binding motif and serine/arginine rich 2)
- SSTR3 (somatostatin receptor 3)
- SLC29A1 (solute carrier family 29 member 1 (Augustine blood group))
- DKFZP434C153
- GYS1 (glycogen synthase 1)
- ASCL1 (achaete-scute family bHLH transcription factor 1)
- SNAPC3 (small nuclear RNA activating complex polypeptide 3)
- AVEN (apoptosis and caspase activation inhibitor)
- RFPL2 (ret finger protein like 2)
- AGFG2 (ArfGAP with FG repeats 2)
- ACO2 (aconitase 2)
- AVIL (advillin)
- PTGDR (prostaglandin D2 receptor)
- ABHD2 (abhydrolase domain containing 2, acylglycerol lipase)
- RNASEH2A (ribonuclease H2 subunit A)
- ZNHIT1 (zinc finger HIT-type containing 1)
- APOE (apolipoprotein E)
- ZNF79 (zinc finger protein 79)
- IL15 (interleukin 15)
- CD55 (CD55 molecule (Cromer blood group))
- ABCC6 (ATP binding cassette subfamily C member 6)
- DYNC1LI2 (dynein cytoplasmic 1 light intermediate chain 2)
- PODXL (podocalyxin like)
- ADAM10 (ADAM metallopeptidase domain 10)
- ZSCAN12 (zinc finger and SCAN domain containing 12)
- SLC3A2 (solute carrier family 3 member 2)
- BNC2 (basonuclin zinc finger protein 2)
- CD40 (CD40 molecule)
- RPL18 (ribosomal protein L18)
- ZNHIT2 (zinc finger HIT-type containing 2)
- CPNE6 (copine 6)
- CTRB2 (chymotrypsinogen B2)
- PPP1R14B (protein phosphatase 1 regulatory inhibitor subunit 14B)
- CEP72 (centrosomal protein 72)
- PLXDC1 (plexin domain containing 1)
- ZNF93 (zinc finger protein 93)
- PPP4C (protein phosphatase 4 catalytic subunit)
- ZNF787 (zinc finger protein 787)
- STX1A (syntaxin 1A)
- ZNHIT3 (zinc finger HIT-type containing 3)
- HSD17B11 (hydroxysteroid 17-beta dehydrogenase 11)
- CA4 (carbonic anhydrase 4)
- HBB (hemoglobin subunit beta)
- EIF1AX (eukaryotic translation initiation factor 1A X-linked)
- SPINK2 (serine peptidase inhibitor Kazal type 2)
- AASS (aminoadipate-semialdehyde synthase)
- CCDC59 (coiled-coil domain containing 59)
- SLC30A10 (solute carrier family 30 member 10)
- JAK3 (Janus kinase 3)
- CDKN2A (cyclin dependent kinase inhibitor 2A)
- CYP2J2 (cytochrome P450 family 2 subfamily J member 2)
- GRID2 (glutamate ionotropic receptor delta type subunit 2)
- HAVCR1 (hepatitis A virus cellular receptor 1)
- ADH5 (alcohol dehydrogenase 5 (class III), chi polypeptide)
- ZYX (zyxin)
- COCH (cochlin)
- SOX11 (SRY-box transcription factor 11)
- HAX1 (HCLS1 associated protein X-1)
- ZNF839 (zinc finger protein 839)
- ASMT (acetylserotonin O-methyltransferase)
- RBM15B (RNA binding motif protein 15B)
- DDR2 (discoidin domain receptor tyrosine kinase 2)
- ZNF783 (zinc finger protein 783)
- SIKE1 (suppressor of IKBKE 1)
- CDKN2D (cyclin dependent kinase inhibitor 2D)
- C11orf71 (chromosome 11 open reading frame 71)
- NAV2 (neuron navigator 2)
- MVB12B (multivesicular body subunit 12B)
- ZP2 (zona pellucida glycoprotein 2)
- GPRASP3 (G protein-coupled receptor associated sorting protein family member 3)
- COL8A2 (collagen type VIII alpha 2 chain)
- AKT1 (AKT serine/threonine kinase 1)
- ZZEF1 (zinc finger ZZ-type and EF-hand domain containing 1)
- CDC14A (cell division cycle 14A)
- SPPL2B (signal peptide peptidase like 2B)
- APRT (adenine phosphoribosyltransferase)
- DNAJC6 (DnaJ heat shock protein family (Hsp40) member C6)
- IFT81 (intraflagellar transport 81)
- RRP8 (ribosomal RNA processing 8)
- ZPBP (zona pellucida binding protein)
- PLXNA1 (plexin A1)

Down-regulated or lower (38):
- ADGRA2 (adhesion G protein-coupled receptor A2)
- ADGRE3 (adhesion G protein-coupled receptor E3)
- ADRB2 (adrenoceptor beta 2)
- ADSS2 (adenylosuccinate synthase 2)
- AMD1 (adenosylmethionine decarboxylase 1)
- ANK2 (ankyrin 2)
- ANKRD12 (ankyrin repeat domain 12)
- ANKRD36BP2 (ankyrin repeat domain 36B pseudogene 2)
- ARL1 (ARF like GTPase 1)
- ATXN1 (ataxin 1)
- BCL2L10 (BCL2 like 10)
- BDH2 (3-hydroxybutyrate dehydrogenase 2)
- BRCA2 (BRCA2 DNA repair associated)
- CASKIN2 (CASK interacting protein 2)
- CD320 (CD320 molecule)
- CD81 (CD81 molecule)
- CFLAR (CASP8 and FADD like apoptosis regulator)
- CLN3 (CLN3 lysosomal/endosomal transmembrane protein, battenin)
- CNOT4 (CCR4-NOT transcription complex subunit 4)
- DDX5 (DEAD-box helicase 5)
- EED (embryonic ectoderm development)
- EP300 (EP300 lysine acetyltransferase)
- EPRS1 (glutamyl-prolyl-tRNA synthetase 1)
- EXOSC5 (exosome component 5)
- FEZ2 (fasciculation and elongation protein zeta 2)
- GINS3 (GINS complex subunit 3)
- GRB10 (growth factor receptor bound protein 10)
- KRIT1 (KRIT1 ankyrin repeat containing)
- LYRM1 (LYR motif containing 1)
- MAP3K4 (mitogen-activated protein kinase kinase kinase 4)
- NPC1 (NPC intracellular cholesterol transporter 1)
- OGFOD2 (2-oxoglutarate and iron dependent oxygenase domain containing 2)
- PSMG1 (proteasome assembly chaperone 1)
- SMARCA4 (SWI/SNF related BAF chromatin remodeling complex subunit ATPase 4)
- TXNDC9 (thioredoxin domain containing 9)
- ZNF821 (zinc finger protein 821)
- ZNF83 (zinc finger protein 83)
- ZNF862 (zinc finger protein 862)
